Silenced gene: CHMP4A
Species: Homo sapiens
Database: CM4AI KOLF21J CRISPRi Gene Perturbation Atlas, Harmonizome

Up-regulated genes (215):
ADGRG1, AHRR, AJM1, AKAP8L, AMHR2, ANXA8, ARHGDIB, ARL13A, AVP, AVPR1A, AVPR2, B4GALNT2, BHMT2, BNC1, BSX, BTBD16, C1orf202, C1orf54, C2orf66, C7, CAPNS2, CATIP, CAV2, CCDC198, CCDC38,
CCDC42, CCN3, CCN6, CD160, CD300A, CDH20, CDRT15L2, CGNL1, CHADL, CHM, CHRM1, CHST5, CKM, CLDN16, CLRN1, CLTCL1, CLXN, CORO1A, CPHXL2, CRB1, CRH, CRYGB, CSAG1, CSGALNACT1, CTSS,
CXCL2, CYP11B1, CYP26B1, DHRS7B, DNAJC22, DRD2, DUSP15, DUSP29, ECM1, EDN3, ELSPBP1, ENDOU, ENTPD3, EPHB3, ERLN, ETV7, FABP1, FAM3D, FGF17, FNDC1, FNDC8, FOLR3, FPR3, FRG2C, GABRD,
GAD1, GATA1, GATA3, GCKR, GCOM1, GDA, GFRA4, GINS3, GLRA2, GOLGA7B, GOLGA8K, GP1BB, GPR179, GRAP2, GRIK4, GRIN3A, GSTA1, HAO2, HPGDS, HSPA1L, ICE1, IGFL4, IL12RB1, IL18R1, IL32,
ILF2, IPO13, IRGM, KCNJ15, KLHL35, LENEP, LHX2, LMNTD1, LMX1B, LOC124902436, LOC124906892, LOX, LRRD1, LYL1, MAMDC4, MAPK8IP2, MATCAP2, MGAT4D, MID1IP1, MLH3, MPL, MPPED1, MS4A18, MSX2, MT1F,
MYLK2, MYMK, NCEH1, NEK11, NHERF4, NKX6-2, NOG, NR5A1, NUTM2A, OCM2, OR2V2, ORAI1, OSBPL7, P2RX1, P2RY8, PCDHA7, PCDHB6, PCDHGA7, PCDHGA9, PCDHGB3, PCDHGB4, PENK, PID1, PIK3R6, PIRT,
PLA2G2C, PMEPA1, PNMA6F, PNPLA1, POTEF, PRDM7, PROP1, PRRT4, PRSS37, PSG8, PTH, PTP4A1, RAB40AL, REN, RFPL2, RGL4, RHCG, RILP, RNF222, ROPN1, RORC, RSPH1, RSPH10B2, RSPH4A, RUFY4,
SEC23IP, SERTM2, SIGLEC9, SKOR1, SLC22A13, SLC25A31, SLC2A7, SLC35G5, SMG6, SMPX, SP6, SPMIP10, SPMIP7, SPP2, SPRR1B, STK25, SUPT20HL1, SUSD6, SYNCRIP, TCHH, TDRD6, TGM6, TGM7, THBD, TMEM196,
TMPRSS13, TMT1B, TNFSF11, TPTE, TRMT6, TTBK1, TXLNB, UBE3A, UGT1A4, UTS2, VSIR, XPO6, ZACN, ZNF226, ZNF804A
